Set: DNAJB1
Species: Homo sapiens
Database: Harmonizome dataset CM4AI KOLF21J CRISPRi Gene Perturbation Atlas
Description: DnaJ (Hsp40) homolog, subfamily B, member 1.  (NCBI Entrez Gene Database, 3337)
Set type: gene perturbation
Association: gene-gene perturbation associations by differential expression of gene A following perturbation of gene B
Measurement: gene expression by RNA-seq

Increased expression (191):
TAS2R10, TKTL1, CCL5, SIRPB2, CCNB3, PCDHB6, SDR9C7, SCN2B, SACK1A, SCGN, ZNF503, NR1H4, AGTR1, TMPRSS11F, CFHR4, P2RY2, ACTL10, TEX101, LRRC56, KCNJ9, ATOH8, HBM, RFX6, S100A1, MAGED4,
RLN3, KCNE2, SMIM5, UBA7, TMEM71, TDRD6, PCDH8, PTGER4, PTGER2, FAM184A, GABRA6, LILRB3, ZSWIM2, HPR, ADRB3, PKD2L1, FIMP1, SPRR2A, DNAAF1, MYH4, YIPF7, ARX, CCDC9B, ANGPTL8, CFAP65,
PLAAT4, CCDC198, DIPK2B, CIMAP1B, EXOC1L, CSNK2A2IP, HTR3C, UBE2E2, ANXA13, C10orf67, UROC1, TLR8, PDE1B, FAM186B, CDKN2C, GSC, PLB1, C7orf57, CAPN8, PGA5, TARM1, SAMD15, TAS1R1, ABCB11, LTK,
LOC124909439, MYO1G, BTNL3, SLC7A4, CLEC4G, CGB2, PATE2, IL10RA, THEM5, CIDEA, LOC102723971, TEX36, SERPINC1, RGCC, HRCT1, MS4A12, TECRL, ADAM2, DBX2, HSD17B13, C11orf91, CYSLTR1, ZBP1, OPRK1, SLC7A9,
APOF, STAB1, KRT15, PAG1, RNASE11, EDN1, DNAJC22, LY96, TH, CD3E, CCDC83, TMC2, ERVV-1, AIPL1, KIAA1755, OIT3, ITGA8, IL18R1, CNR2, LVRN, RNASE6, BTBD16, ARSH, CHST5, DMRT1,
FAM9C, FCGR3B, TTC22, DRC1, CTSS, MS4A6A, CPLX4, MYT1L, ZNF324, PLA2G15, MAP6, RHOT1, ADM5, CR1, SMURF1, SOCS4, FZR1, SART1, HYDIN, SV2B, CCDC14, NOB1, USP25, REXO2, GPN3,
GGTA1, TEX53, HES3, CERS3, PLEKHB2, ACOT12, CRHR1, GJB5, PLAC1, PAIP1, MEF2A, SAP30L, C1orf54, ZNF880, C2orf69, CLIP4, UTP18, HJURP, SLC22A6, CEP72, BBLN, ACOT1, SLC4A5, TWNK, RPGRIP1L,
COX15, RSF1, LMO7, LGI4, TCF7L1, LGALSL, P3H3, ACAN, AFF2, MRPS12, TERF1, PLPP3, ZFP36L2, UEVLD, PLCG2, BIRC6

Decreased expression (90):
ADAMTSL4-AS2, ASB16, REN, C1orf146, REM2, FAM240C, VWC2L, ANXA9, PADI4, PTPN7, UPB1, MBLAC1, CELF3, CPHXL2, ACSL5, CSAG3, FAM131C, CNTFR, SEMA3G, OR2A7, STKLD1, LRRTM2, RAD21L1, AMN, ANKRD53,
FBXO40, ATP10B, P2RY13, ARHGAP40, NUP107, TNR, UPK1B, ABLIM3, NUDT18, CD101, TSR2, GTF2IRD2B, C1QTNF12, CHRDL1, TAGLN2, JUP, ANGPT1, DNAH7, MRPS31, KCTD13, ELMO2, BTG2, C4orf50, ADCY7, GPD1L,
METTL25B, TRIM11, ELP5, ABHD3, DCST2, CNTLN, FCGR2A, RBM44, NUP54, ZNF562, SRCAP, KCNK2, DAPK3, SYT15B, KLK10, TRAM2, ST3GAL3, MAP2K6, ZNF677, PTGES, COL28A1, LBP, UNC5B, SETD6, RAB3C,
ST8SIA4, NPB, PLBD2, EPHX4, TMEM190, H3C1, SHKBP1, CWF19L1, PWWP2B, ARHGEF40, ZNF490, TRIM4, FKBP3, MPP2, C4orf36
